Gene set: CPC006 U937 6H-peitc-10.0
Species: Homo sapiens
Database: Enrichr library LINCS L1000 Chem Pert
Set type: genes differentially expressed after treatment with a drug or compound
Resource: https://clue.io/

Up-regulated or higher (70):
BICD2 ANXA2P2 KHDRBS1 IL6ST NR0B2 CDC14B PGAM1 TCP10L PHGDH HSP90B1 MPC1 BASP1 DICER1 CCT8L2 ACSL1 CGREF1 IPO7 ARFIP2 IGHM GAPVD1 MIA2 ALDH3A2 FN1 SMC1A ITGB3BP
ABHD2 MVB12B CLN8 KCNQ2 PLPBP CLU MYCBP2 HTR3A DENR KCNA2 SLC27A3 ANK2 ZSCAN2 ENPP1 ARHGAP12 DNAJC4 GFI1B XK ELAVL1 SYNGR3 PTK2B TAF4 KCNA10 GJB5 ALDOB
ALPK3 TGM3 MAPRE3 ZNF329 MELK CEP68 DCC CYP2E1 BCAT2 AMZ2 ENSA HEATR1 C6orf62 KDM5B ALDH3A1 PARP1 PRB1 HSPH1 DMPK IL12A

Down-regulated or lower (51):
ADPRH ARL4C ASAP3 ASGR2 ATP2B1 B9D1 BCLAF1 CDC25B CDH17 CDK1 CEND1 CIB2 CPNE1 CREBBP CREBZF CTDSPL DNPH1 DPY19L2P2 ETF1 FBXO9 GBE1 GFRA2 GLI2 IFNA2 IL16
KAT7 KNOP1 LPGAT1 LST1 NMT1 PECR POLR1HASP PRY SPEN TNFRSF4 URI1 ZNF783 ZNF79 ZNF839 ZNF84 ZNF93 ZNHIT1 ZNHIT2 ZNHIT6 ZP2 ZPBP ZRSR2 ZSCAN12 ZSCAN16 ZYX
ZZEF1
